Organism: Homo sapiens
Source: Harmonizome dataset LINCS L1000 CMAP Chemical Perturbation Consensus Signatures
Set type: small molecule perturbation
Association: gene-small molecule associations by differential expression of gene following small molecule perturbation
Measurement: gene expression by L1000 assay

Increased expression (215):
METRN, SENP7, S100A6, HIF1A, HMGCS1, CHST2, PTP4A2, FDFT1, BCL2L13, SEMA3A, IBTK, SOAT1, LIMCH1, ALDH1A3, PLPP2, HEY2, OPN3, FJX1, TRIO, DUSP5, TNFAIP2, RND3, LGALS3, GRAMD4, IL1A,
RNF170, NIBAN1, NFKB2, GPRC5B, IGF1R, ZNF768, TEAD1, CD46, MSMO1, VCL, MOCOS, ATG3, RAB21, PEX26, TMEM100, PIGQ, FAM131A, PIK3C2A, SPAG16, RASAL2, FADS1, CCNJL, DUSP6, BMP5, PNPLA3,
TM4SF1, WDR45, PIGG, CTNNA2, TAPBPL, MAFF, USP32, TMEM97, SPRY1, TLE1, MVD, CDK17, CTSL, HEPH, PSEN2, GNA11, SCRN3, CYTH3, TTC19, SLC6A4, RORB, PICALM, DZIP3, MVK, KDR,
HMGCL, STMN3, PDZD7, SV2C, RCBTB1, LTBR, NAMPT, RHOQ, DOCK5, MID1, SFN, GNG11, LRIG1, CYP51A1, STX6, TTC17, CES1P1, AGAP1, KLF3-AS1, ZNF154, PELI2, STK17A, SLC30A9, CTSF, PHLDA1,
SKIC3, SOX18, FBXW4P1, SLC9A7, MEAK7, DRD2, P2RX4, ACSM3, PEG10, PPP1R37, NDNF, CBR4, NEU2, SGSH, PLK2, CSNK1G2, SLC25A13, CDC14A, TMEM41B, FNBP1L, ARHGAP29, PTP4A3, ZSCAN18, RHOBTB2, KATNB1,
S1PR2, CAPN2, GNAT1, COG5, SMAD2, CSN2, DNAJB2, ASB9, CERS4, CUEDC1, VIM, HMCES, NELFA, ATXN2L, SLC38A7, SEPTIN10, ADAM9, NEAT1, RET, CDH15, COTL1, S1PR5, UPP1, CRIM1, TNFAIP3,
DHRS11, MCAM, ACSL3, TMEM134, PACSIN3, XPOT, SCNN1A, NPAT, WWTR1, HIP1, LGALS1, IFNA6, SMUG1, NES, LYPD1, PDGFA, LAMB1, MSL3, KNOP1, SPCS3, FBXO22, CLDN16, ETS1, PTPRE, DNAJC10,
CBLL1, GNG12, SLC24A1, TUSC3, TTC28, RAB28, SMIM14, FAM149B1, RAB29, MMRN2, STX18, HNRNPR, GSDME, JMJD1C, ZNF785, TFPI2, FBXL8, TAP2, TECPR2, CLIP1, PLCB1, ADGRA2, CHST7, TRAPPC3, BMP8B,
GAREM1, ZFC3H1, MARK1, KDELR3, PLA2G4A, TSC22D1, CCDC82, ACAD8, FOXF2, PDK3, CCDC181, ZBTB10, CD7, CARD10, PARK7

Decreased expression (268):
SCNM1, TYW1, BAZ1B, ZNF16, PRTN3, GNAO1, VAPB, MYBL2, ZNF335, NTSR1, CDC25A, RPL14, CCT3, ORC1, NIPAL2, GID8, GYS1, DSCR4, FANCA, OR7A5, IRAG2, MKI67, MAPKAPK3, KCNN1, DSCC1,
HOXC11, RPS28, CEBPA, PRCC, TAGLN3, POLR2F, CDKN1A, MYBPC3, ART1, GRM2, F5, GFUS, APOC2, MAP1A, GRB2, CYP4F12, ZNF107, SV2A, TIAL1, ZNF384, HPX, EIF3K, AUP1, CAMK2A, ZNF215,
MLX, TOX4, PSMC4, RGS13, TBC1D2B, ZC3H3, PKMYT1, LOX, PAK4, LYL1, PSMB5, RAF1, VIPR2, SAA4, GFI1, CDCA3, FAF1, VSNL1, FANCC, WDR55, MAT1A, PTPN7, ZNF574, VPREB3, SZRD1,
SIRT7, ANKRD46, ESPL1, KMT2B, ATP2B2, CHRNA2, CD74, ADRB3, CENPA, MOGAT2, DHX35, EDA2R, GPSM3, STMN2, PRRX1, PSMB6, ACTL6B, CRYGB, NKRF, ADRM1, SLC29A3, TM4SF5, CEACAM4, NGDN, GRIK5,
COASY, WDR62, HOXD10, CNN2, SLC35D1, ARHGEF38, GSTM1, PSRC1, VAV1, SS18L2, RUSC2, SLC12A5, GPATCH1, COX6B1, NDUFC1, TOMM40, RAPGEFL1, RBM25, GPR75, ASIC2, LANCL2, ATP2B3, CSK, XKR8, ANXA10,
LINC00652, FKBP4, ABCA4, DAXX, CRB1, HIGD2A, NDC1, TRIM21, BAK1, AQP1, DHRS9, CACNB1, IGBP1, HNRNPC, TESK1, PSMD4, ATP5PF, DPF1, NELFCD, MAPT, USH1C, UBE2C, SMU1, PLA2G2D, PLK1,
KIF25, TAAR5, ACKR5, STMN4, ACSM5, SFXN1, ATAT1, CACNG3, ATAD2, MXD3, SIDT1, CD27, PHEX, TERF2, INSL5, PRRC2B, CCT8, NOP56, EIF4A3, CALB2, PRKAR2A, TAF4, ELANE, SNRPF, IGFLR1,
PZP, NDUFS3, TGM5, ZNF408, CTLA4, TIMM10, E2F8, TSPAN32, TCP1, CDCA4, UNC119B, PPP6R3, DCXR, SCUBE3, TAF7, GPI, KAT2A, TGS1, SPPL2B, UBE2Q1, PYY, CD19, PIP4K2B, EMC3, TMEM11,
TG, LIG1, CNR2, DLGAP2, ILRUN, KCNS1, SRPK3, TARBP2, PFDN1, NOX4, SDHAF1, NPLOC4, RNF115, DOLPP1, FOCAD, ILF3, LIN7B, WAS, GMEB1, AVPR1B, GREM1, DZANK1, RAB3IL1, RAB15, TBCC,
ANGPT4, DENND1C, POLR3F, SLC66A1, BCL11A, RPS16, DIRAS3, ASGR2, ALDH5A1, ZNF816, DDX39A, AAAS, PRDM12, DDX56, SPP1, EIF3H, GNAI2, FKBPL, UTP6, BHMT, XRCC3, TACR2, SLC27A5, CREB3, CLTA,
RAD54L2, HOXC8, DUSP3, TAF12, SLC26A10P, TYRO3, HNRNPL, SNRNP25, A1CF, PSMD8, DLEU1, ABT1, PSMB3, EIF2B3, ANAPC15, NEDD8, DCTN3, KMT2A

Gene set: BRD-K44866331
